Organism: Rattus norvegicus
Source: Enrichr library DrugMatrix
Set type: genes differentially expressed in rat or human cells and tissues after a compound
Resource: https://ntp.niehs.nih.gov/drugmatrix/

Up-regulated or higher (282):
Abcb11 Abcb6 Abcc2 Abcc6 Abhd14b Acaa1b Acaa2 Acadl Acads Acox1 Acy1 Adi1 Adora3 Ak3 Akr1a1 Akr1d1 Akr7a3 Alad Alas1 Anpep Aox1 Apoa1 Apoa2 Apoc1 Arap1
Atp5f1d Atp5mc2 Atp5pb Atp6ap2 Azgp1 Banf1 Bcap31 Bri3 Calm3 Cavin3 Cbs Cd63 Cdh1 Cebpa Ces1c CES5 Cfl1 Cidea Cideb Clcn1 Cldn3 Cltc Clu Coa5 Copz1
Cox5a Cpn1 Cpped1 Cpt1a Creg1 Csad Ctsc Ctsd Cyb5a Cyp2c6 Cyp3a18 Cyp3a23-3a1 Cyp3a9 Cyp4f6 Dcxr Decr1 Dgat2 Dhrs3 Dhtkd1 Dmgdh Dpp4 Dsp Dusp2 Dusp7 Dynll2
Ebpl Eci3 Eef2 Ei24 Emc10 Emc3 Enpp2 Ephx1 Esd Ethe1 Exosc5 Faap24 Fabp2 Fads1 Fam3a Fbxo9 Fech Fgf2 Fh Fkbp1a Fndc3b Fzd5 Gabarap Gadd45a Gamt
Gars1 Gclm Gdf11 Ghdc Glmp Glod5 Gpat4 Gphra Grhpr Gsr Gsta2 Gstm1 Gstt3 Hadhb Hal Hand1 Herpud1 Hibadh Hmga2 Hmox1 Hpn Hsd17b2 Hsd3b7 Hspb8 Ibsp
Icam1 Inmt Insig2 Jade1 Katnbl1 Kcna2 Kti12 Lage3 Larp4b Lgals8 Lrpprc Lyplal1 Mag Mal2 Manba Maob Marchf6 Mdh2 Mgat1 Mgat3 Mif Mrpl17 Mrps5 Mst1 Napa
Ncln Ndufb10 Ndufs7 Nherf1 Ninj1 Nit1 Nlgn2 Nqo1 Nr1h3 Nr2f6 Oas1k Osgin1 Oxa1l P4hb Pabir1 Pcbp1 Pdia3 Pdlim1 Pecr Pgam1 Pgk1 Pgrmc1 Pigr Plbd2 Plcg1
Plec Plg Pnpla2 Pold4 Polg Pon1 Popdc2 Ppm1a Ppp2r1b Ppp4r3a Prdx1 Proc Prps1 Psat1 Psma1 Psma5 Psma6 Psmb3 Psmb7 Psmc1 Psmc4 Psmc5 Psmd2 Psmd3 Psmd4
Psmd5 Psmd6 Psme4 Pts Rack1 Rad23b Rdh16 Reep6 Retsat Rex1bd Rexo2 RGD1564906 Rnf10 Rnf114 Rrp7a Sars1 Scarb1 Secisbp2l Selenbp1 Selenoi Serpina3c Sert1 Sft2d2 Shmt2 Slc10a1
Slc22a1 Slc22a18 Slc25a10 Slc25a3 Slc27a2 Slc38a2 Slc38a3 Slc39a4 Slc3a2 Slc6a13 Slc7a9 Slco1a1 Smad5 Smpd1 Snx3 Sod1 Sptbn1 Srrm2 Srsf5 Stard10 Stat3 Stradb Stx18 Suclg1 Swi5
Tcea3 Thada Timm23 Tmem134 Tmem14c Tmem205 Tmem53 Tmem97 Tns1 Tpsb2 Tpt1 Trappc1 Tst Txn1 Ube2z Ubqln1 Ubr4 Ugdh UGT1A6 Upb1 Urah Usp40 Usp5 Vdac2 Vps29
Vps51 Wbp1l Wbp2 Wdr83os Xylb Zfp598 Zwint

Down-regulated or lower (318):
Pacc1, Bcas2, Bmal1, St3gal6, Hsbp1, Tmem50a, Csrp1, C4bpb, Cmbl, Dio1, Acsl3, Srsf11, Cdc50a, Serpind1, Mpc1, Ldhal1, Fndc3a, Hnrnpk, Cyp1a2, Rps19, Tram1, Rdh7, Mgat4b, Ugp2, Cd74,
Prph, Pah, Yipf1, Stac3, Actl6a, Ehhadh, Fabp7, Alb, Khk, Canx, Memo1, Crot, Acly, Sult1a1, Wfdc2, Anp32a, Pck1, Cp, Lamtor2, Rpl35a, Tbca, Txnip, Atp5f1c, Htra1, Atp5mc3,
Churc1, Sult2a1, Lipc, Ndufb5, Gbe1, Otc, RT1-Da, Sar1b, Nipsnap1, Rnase4, Echdc1, Ndufa3, Idi1, Depp1, Aifm1, Ccl6, Selenop, Msmo1, Cisd1, Fasn, Ola1, Ndufb8, Rbbp6, Mtarc2, Abca8a,
Adtrp, Selenow, Tmed9, Rps6, Baat, Sub1, Sparc, Rps15, Pccb, Ppp1r3c, Pfdn5, Rps17, HSD3B, Pitpnb, Rpl10, Vegfa, Stmn1, Tmem176a, Glul, Pcca, Nrep, Aadac, Rpl10a, Sult1e1, Nupr1,
Rps8, Zdhhc16, Cela1, Srd5a1, Fetub, Lmbrd1, Rpl39, Atp5f1a, Ahcy, Serpina3m, Gnmt, Glyatl2, Comt, Ergic1, Pxmp4, Rida, Papss2, Macrod1, Fcna, Spcs3, Gdi2, Lman1, G0s2, Apoa5, Itih4,
Ccdc126, Eif2s1, Mcee, Tm9sf2, Lrp1, Pdia5, Ang, Hacl1, Smagp, Nr1h4, Vkorc1, Igfbp3, Mrfap1, Rps3a, Tmed7, Tagln2, Rab38, Aldh3a2, Son, Lypla1, Ankrd13c, Cth, Acta2, Cfi, Eif4a1,
Slc37a4, Mrpl16, Serp1, Msrb1, Pxmp2, Pnrc1, Tsku, Atp5mf, Ubl3, Tgoln2, Nt5e, Hp, Nudt4, Cxcl12, Tmpo, Pfkfb1, Ltap1, Kctd6, Egfr, Sdf2l1, Rpl6, Cyp2c11, Bzw1, Cept1, Pttg1ip,
Nit2, Fahd2a, Hao2, Naxd, Atp1b1, Acsl4, Pgap6, Itih3, Eef1b2, Uqcrh, Sdc2, Cox7b, C4bpa, Gls2, Eif5, Itpa, Tyrobp, G6pc1, C9, Sumo3, Gc, Etfb, RGD1561181, Babam2, Rnf128,
LOC120101643, Prodh2, Acat1, Zfp36l1, Pc, Alas2, Enpep, Clpx, Hrg, Ftcd, Cpb2, C1qb, Arf5, Uba2, Ctla2a, Nme2, Avpr1a, Cdo1, RGD1565157, Zfand6, Creld2, Tspan12, Rpl23, Rdh11, Vtn,
Nfe2l2, Rpl32, Map2k5, Selenof, Ssr2, Sec11a, Tmem256, Acad8, Hnrnpm, Stt3b, Acadm, F10, Ldha, Acss2, Hspa5, Prodh1, Manf, Ndufa5, As3mt, Rab29, Washc3, Prdx4, Apcs, Bckdhb, Alcam,
C18h18orf32, Phb2, Fgb, Adh1c, Amfr, Fth1, Pemt, Hsd17b6, Rbp1, Cyp2c22, Gsta3, Rps20, Hsd17b10, Dnase1l3, Hadh, Sdhb, Cops2, Serping1, Commd6, Kdelr2, Slc22a7, Mtarc1, Tubb4b, Mgst1, Fmc1,
Rab17, Chchd3, Chmp5, C3, Tsc22d1, Cycs, Cd302, Oaf, Timm10, Carhsp1, Sdf4, Fmo1, Snw1, Mat1a, Ndufb11, Ppa1, SULT1C1, Spp2, Cyp2e1, Serpina10, Yrdc, Rbbp7, Gckr, Tacr1, Rarres2,
Nr0b2, Fmo5, Mbl1, Rpl29, Abi1, Slc19a2, Aadat, Dnajc15, Hspa8, Clk4, Cfap20, Slco2b1, Serpina3n, Ssr3, Fkbp11, Pmvk, Tnfrsf9, Cyp7a1

Set: Spironolactone-300 mg/kg in CMC-Rat-Liver-1d
